Organism: Homo sapiens
Source: DSigDB
Evidence: expression signature from Connectivity Map microarrays

Up in HL60 cells (1):
LINC00273

Compound: probucol
